LJP007 A549 24H-AST1306-10
Homo sapiens, Enrichr library LINCS L1000 Chem Pert

Set type: genes differentially expressed after treatment with a drug or compound
Resource: https://clue.io/

Up-regulated or higher (23):
- DUSP6 (dual specificity phosphatase 6)
- ANKRD36B (ankyrin repeat domain 36B)
- PAPSS2 (3'-phosphoadenosine 5'-phosphosulfate synthase 2)
- KLF2 (KLF transcription factor 2)
- LINC00342 (long independently transcribed non-coding RNA 342)
- CCPG1 (cell cycle progression 1)
- ASNS (asparagine synthetase (glutamine-hydrolyzing))
- WIPI1 (WD repeat domain, phosphoinositide interacting 1)
- PTGS2 (prostaglandin-endoperoxide synthase 2)
- PXDN (peroxidasin)
- PROM1 (prominin 1)
- FDFT1 (farnesyl-diphosphate farnesyltransferase 1)
- VAT1 (vesicle amine transport 1)
- PLEKHM1 (pleckstrin homology and RUN domain containing M1)
- SULT1C2 (sulfotransferase family 1C member 2)
- HMOX1 (heme oxygenase 1)
- GCH1 (GTP cyclohydrolase 1)
- PDGFC (platelet derived growth factor C)
- AMDHD2 (amidohydrolase domain containing 2)
- CTSD (cathepsin D)
- RRAGD (Ras related GTP binding D)
- FTH1 (ferritin heavy chain 1)
- NPC1 (NPC intracellular cholesterol transporter 1)

Down-regulated or lower (22):
- A2M (alpha-2-macroglobulin)
- CCN1 (cellular communication network factor 1)
- CCNB2 (cyclin B2)
- CDK1 (cyclin dependent kinase 1)
- COL1A2 (collagen type I alpha 2 chain)
- COL3A1 (collagen type III alpha 1 chain)
- CTNND1 (catenin delta 1)
- DLGAP5 (DLG associated protein 5)
- EGR2 (early growth response 2)
- GBP1 (guanylate binding protein 1)
- HMMR (hyaluronan mediated motility receptor)
- KIF20A (kinesin family member 20A)
- KRT4 (keratin 4)
- NR2F1 (nuclear receptor subfamily 2 group F member 1)
- PGAM1 (phosphoglycerate mutase 1)
- PLS3 (plastin 3)
- POLR2L (RNA polymerase II, I and III subunit L)
- SDC2 (syndecan 2)
- SORD (sorbitol dehydrogenase)
- THBS1 (thrombospondin 1)
- TIPARP (TCDD inducible poly(ADP-ribose) polymerase)
- TRIP13 (thyroid hormone receptor interactor 13)
